Organism: Homo sapiens
Source: Harmonizome dataset Carcinogenome Chemical Perturbation Carcinogenicity Signatures
Set type: small molecule perturbation
Association: gene-small molecule perturbation associations by differential expression of gene following small molecule perturbation
Measurement: gene expression by L1000 assay

Increased expression (386):
BLCAP, DUSP14, INPP1, PMAIP1, TUBB6, HERC6, TOMM34, H2BC21, ABHD4, CDPF1, MICALL1, TIMP2, TERF2IP, MCOLN1, KIFBP, GPC1, DDB2, CCDC92, PNKP, CHMP6, SMAD3, DNM1L, PPP1R13B, MAP7D1, KHDC4,
ASCC3, TBPL1, TIGAR, RPS6KA1, SMIM40, POLD4, SHC1, UBQLN2, IER3, GADD45A, SOX2, ALAS1, ACOT9, COL17A1, GNAI1, STX1A, CBR3, LAP3, CAB39, PSMD2, FOSL1, GPATCH8, PRKCD, CCP110, CNPY3,
ALDH1A3, LSR, KDM5A, CLPX, DYRK3, CEMIP2, MLLT11, SQOR, PPARG, TEX10, DHRS7, FDXR, DUSP11, DUSP6, FBXL12, TLR3, RALB, TESK1, CPSF4, KLHL21, HCFC2, RIPK1, SAMD9, SGCB, PLK3,
USP7, EGR1, NOTCH1, NR1H2, PORCN, CSNK1E, ADAM8, ANKLE2, IL4R, THSD1, ZFP36, PHLDA3, FASN, MKLN1, RFNG, XPO4, WDR47, ROBO3, CARMIL1, MSN, H2BC12, RIPPLY2-CYB5R4, EML3, RASAL2, FHL2,
BAX, SYNPO, UBE2Q1, GPR87, TXNRD1, DNAJB2, EOGT, TP53BP2, RAB11FIP2, XPC, ATP6V1H, BTG3, SLC25A28, SNAI2, IDE, PTPN1, VPS35L, TAF2, CYCS, DNTTIP2, SNTB2, DFFA, RUSC2, IKBKB, MOK,
CFLAR, PROCR, MVP, GABARAPL1, KCTD9, COG7, GATA2, SMURF1, IMPA1, TUT7, ELAC2, DSE, CAVIN1, IL1B, ATP11B, MAPK13, CDIP1, FOXJ3, ZNF195, PLA2G4A, ARL14, TRIM68, WDR44, KDM3A, FUT1,
PTK2, ABL1, CAMSAP2, H2AC6, ADGRG1, SLFN12, BAD, PPRC1, DGKA, CRK, AP3M2, CLK3, ANXA8L1, SPSB1, ISYNA1, CAMTA2, RGPD1, TENT4A, MCUR1, EPHA2, PARP12, BTAF1, GHITM, PPP2R2D, TNKS2,
TRIAP1, ZNF79, CSRNP2, SERPINB8, IL1A, PPIE, TSEN2, BNIP2, MEST, UNC13D, TLK2, RABGGTA, PANX1, LOC122526780, LRRC41, STEEP1, GATA3, MYOF, KAT6A, PCDHGA5, QRICH1, GBA1, UBA1, CSNK1G1, POLR3F,
ROGDI, IGF1R, PPL, PRKRIP1, SLC25A22, GAS6, FASTKD5, PPP1R13L, TTI2, TIPARP, ERCC5, ITGA5, MAFF, ITGAV, VPS37B, ZNF532, HDAC7, EPN2, FABP4, ICAM5, TWF2, ATOSB, E4F1, OSBPL3, SRI,
LGMN, ETV6, NME8, GSPT2, WDR7, YTHDF1, ANKRD12, MSMB, PRKAA1, MAPKAPK3, DOHH, GPBP1L1, FERRY3, IGFBP6, SMPD4, SEPTIN10, NUP58, CYTH2, UBR2, TEAD3, TCEA2, ZNF212, PRKD2, TRIM21, ANXA11,
DCTN6, CCDC90B, MAP1S, P4HTM, PIK3CA, KLHL36, EED, MBD1, RCBTB2, ECD, CDKN2AIP, ATG2A, CAPN1, NCBP3, CHRFAM7A, OASL, TRIM62, ZDHHC13, MICALL2, PRKCQ, LCE2B, CDK5RAP1, TRIT1, TRIP12, RLN1,
RIGI, RAB11FIP1, DRC11, KIF21B, MARCHF5, ZMYM2, BAK1, APBB1, ARHGEF2, STYK1, TRIM8, TRIM22, AEN, KRT17, EMP1, EFNB1, NUAK1, TM9SF3, GAREM1, CLIP4, TM6SF1, RNF25, TES, SLC4A3, DNAJB4,
RALA, BCL10, SIRT1, TRAFD1, PHF1, JAG2, CD226, WDR13, NOL3, FAM110D, EAPP, RIN1, SART1, TKTL1, HSD17B1, LHFPL6, PLP2, SH3GLB1, ACAD8, WBP4, DDX60, ANGPT2, TNIP1, KLF5, COQ6,
EMCN, LORICRIN, TRIM13, RTP4, LIF, NUP153, TRIP6, FKBP4, FOXC2, PRICKLE3, CHD8, GTF2B, JUP, S1PR1, SLURP1, RBM10, MAD2L1BP, SUPV3L1, BMS1, RNFT1-DT, CLCA4, GRB7, GPRC5D, IL2RA, KLHL7,
CXCR4, HBEGF, KEAP1, TDRD7, SERPINE1, TRAPPC14, MAF, PEX11A, MEAK7, CCDC57, KMT5A, TIE1, ITPKC, LAMC2, ABCB9, TWIST1, CAVIN3, P4HA2, LRP10, RIOK3, GRK1, ADAM9, ITGA2, CHRNE, CIAO3,
CGRRF1, PPP2CB, MAN2C1, ARHGAP28, SDC4, PFKFB3, BPNT2, FDX1, MTMR2, RHBDF1, ARID5B

Decreased expression (376):
PYCR1, FGFR4, STUB1, SLC5A6, TCTN1, BLMH, MRPL12, CEBPA, NIPSNAP1, HERPUD1, TIMM9, PECR, GALE, HMGCS1, CCNA2, C2CD5, PLEKHJ1, RSU1, LBR, SLC25A13, POLE2, C5, PSMG1, SLC2A6, LSM6,
PROS1, IDH1, CDK4, MYBL2, SOAT2, B4GAT1, PCCB, USP6NL, PGM1, ECH1, CDC20, HADH, ANO10, TOP2A, HMGA2, CTSL, ISOC1, AKR7A2, PCBD1, CCNB2, GNAS, AHSG, HMGCR, PHKB, PLK1,
ANXA7, TMEM97, ETFB, PEG10, CDKN1B, G3BP1, IARS2, FDFT1, PAH, ASGR1, TRIB3, CHEK2, PSRC1, APOA2, PLS1, KDELR2, SERPIND1, PIPOX, KIF15, ERBB3, ITIH2, AKR1D1, TRAK2, SLC37A4, SERPINA7,
HACD3, NNT, GLOD4, MBL2, ST6GALNAC2, CDC25B, APOM, PDIA5, MNAT1, ALDOC, A1CF, AMBP, SERPINC1, RGN, MAP3K4, APOH, SERPINA10, PSME1, CDK1, PCYT2, RPS4Y1, SAA4, FGG, RPIA, AURKB,
LYZ, RPS5, ADH6, CA5A, SULT2A1, PKIG, GLB1, DCK, FGA, FBF1, ASGR2, TFB1M, ALDH8A1, POLR2I, CLIC4, ITIH3, SLC2A10, SLC2A2, QPRT, PAFAH1B3, PARP1, ANGPTL8, ASPSCR1, ABCG5, CDC6,
DCP2, TLCD3A, HYOU1, HS2ST1, AGMAT, DHFR, APOC3, SERPINA6, SERPINA1, KHK, ZNF556, AXIN1, IDI1, BIRC5, EPB41L2, ERBB2, CPB2, PRUNE1, MYL9, CENPA, GALK1, F7, UBE2C, SERPINF2, MYO10,
AGXT, GINS2, SERP1, FBXO5, DTYMK, C4BPA, STMN1, PPM1H, MBNL3, FGL1, ATP6V0B, SCGB1D1, FAM114A1, ATP7B, NRTN, POLK, COG2, SDF2L1, IFRD2, ACAA1, GPC3, FN3KRP, APOB, LIPC, CPNE2,
IGFBP1, FABP1, HEATR1, LSM4, COMMD10, RNF130, CYP51A1, DDX3Y, DECR1, PANK3, SLC17A9, TTF2, GCAT, SUV39H1, SCCPDH, INTS3, TK1, NUCB2, TTC28, MTTP, MRPS16, ASF1B, ARHGEF10L, RPL36AL, PEPD,
ORM2, SLC30A10, NR2F6, SCAND1, PPFIA4, PRODH2, PRPSAP1, KLK12, SEC61A1, HNRNPA3, PDZD2, LOC124907782, KLHDC2, SLC27A5, RFC2, SLC25A10, PXMP2, SCD, MARCO, HBZ, KIF4A, SIAH2, ZNF443, LMBR1, MVD,
LYL1, RAB15, COA3, PFKL, DAG1, APOA1, TBC1D10C, CDKN3, NENF, UQCR10, YIF1A, CYBA, HMOX1, SPAG5, GLRX5, MTERF3, HGD, PAICS, EBAG9, INPP5A, STAP2, TESC, GDPD3, UGDH, MSMO1,
ANG, OAZ1, CRTAP, HPD, CYP3A7-CYP3A51P, ADAM10, SNF8, ABCB6, MID1IP1, FGB, F9, TMED10, HSD17B7, COMT, AP1AR, TEDC2, DHCR7, KIF18B, GDI2, MYLK, VTN, TTC3, RUVBL1, PAX6, ABCC6,
ACO1, RDH11, GJB1, NUDT1, USP1, DCXR, MSH6, TRIP13, HNRNPC, RBM15B, CNDP2, PLCXD1, SORL1, VKORC1, NFE2, GMPPA, ENOPH1, C8B, C8A, HSPD1, SQLE, MYO5C, CACNG4, QDPR, MYOD1,
PCP4, MTHFD1, FKBP3, VCAM1, DLGAP5, TRAPPC3, CDT1, NT5DC2, RBM38, KDELR3, NDUFS7, CYP27A1, TMPRSS6, MAT1A, GMDS, JTB, GCHFR, UGT2B28, CLCN5, SEC13, WDR18, RHOBTB1, FARP1, MYL4, LARS1,
C4BPB, PTGES3, AARS1, INHBE, NPC2, ASPM, MANBA, YME1L1, POLR1A, LGR5, SLC17A2, SORD, NHP2, ARL6IP4, PPP1CA, APOC2, SPTSSA, PHF10, UCP2, ASAH1, ELOVL6, PIH1D1, SORT1, AFM, ZDHHC6,
ZDHHC14, LOC102724652, SPC25, SLC25A1, TUBD1, OIP5, TMPO, SLC11A2, ARFIP2, AMT, AGPAT5, EMC9, RNASE4, APOF, NANOS2, SNX2, ZP2, PYGL, DNMT3B, PEBP1, SLC7A5, SNX17, HNRNPA2B1, CNPY2, PLA2G15,
ERP29

Gene list: CRCGN014_HEPG2_24H:L16
2-methyl-1-nitroanthraquinone 20.2 um perturbation at 24 h in HEPG2 (Carcinogenome)
